Pericyte-enriched Genes In Mouse Cortex PMID25186741
Mus musculus, Enrichr library HDSigDB Mouse 2021

Study: PMID:25186741
Set type: gene signatures collected for Huntington's disease research
Resource: https://www.hdinhd.org/

Genes (40):
Lamc3 Postn Vtn Rdh10 Aldh1a2 Gjb2 Col3a1 Lama2 Bicc1 Fmod Itih2 Igf2 Errfi1 C4b Ahnak Clec3b Slc6a13 Gpc3 Flnc S100a10 Cited1 Ogn Col1a2 Rps18 Cyp1b1
Dcn Slc22a6 Sidt1 Emp1 Fstl1 Kcne4 Pcolce Bmp6 Mfap4 Col4a5 Col1a1 S1pr3 Rps2 Lrrc32 Serping1
